Organism: Homo sapiens
Source: CM4AI KOLF21J CRISPRi Gene Perturbation Atlas, Harmonizome

Up-regulated genes (286):
ABCG8, ADAM18, ADAM7, ADAMTS18, ADGRG4, ADH6, ADRB1, ALX4, AMER2, APOC4, APOLTP, ARHGDIG, ARMCX6, ARSA, ARSL, ASB4, ATP6V0D1, AVP, BAIAP3, BBOX1, BMI1, BNIP5, BRINP3, BTN1A1, C13orf46,
C2CD4A, C2orf72, C5orf24, C8orf48, CA5A, CABP4, CACNA1F, CAMK2B, CBR4, CCDC177, CCDC184, CCDC87, CCT5, CD300A, CD68, CDK9, CEBPE, CELA3A, CELF6, CHRNA4, CIDEA, CIMIP2C, CLDN2, CLNK, CNGB1,
COL4A3, CREG2, CRTAM, CRYGA, CSMD3, CXCL13, CYP1A1, CYP2A6, CYP7A1, CYTH4, DAPL1, DEFA5, DGAT2L6, DMBX1, DMRT2, DNAJC22, DPPA4, DSG3, DYNC2H1, DYNLRB2, EAPP, EDN1, EEF1AKMT4, EFCAB3, EFCAB9,
EIF3M, ELAVL3, EQTN, ERMN, EXOSC3, FAM234A, FBXO39, FDPS, FGF6, FGF7, FMO1, FMO2, FOXD2, FOXE3, FYB1, GABRA4, GALNT9, GALR2, GDF7, GFRA4, GJB1, GJC2, GLYATL1B, GOLGA8J, GOLGA8T,
GPD1, GPR12, GPR146, GPR150, GRIN3A, H3-3B, HAPSTR2, HAS3, HAVCR1, HCRT, HLA-DPA1, HLX, HPCAL4, HS3ST6, HTR4, HUS1B, HYDIN, IFI27, IFIT1B, IGFBP5, IGFBP7, IL17D, IL40, IRX1, ISM2,
ITPKA, JCHAIN, KCNK7, KCNS1, KGD4, KIF5B, KLF2, KLF4, KLHL33, KLHL35, KRT222, KRT80, KRTAP13-4, LCT, LGI1, LHX1, LIMS4, LMOD3, LPO, LRRC10B, LRRC25, LRRC43, LRRC51, LUZP4, LY6E,
MAK16, MEIOSIN, MERTK, MFAP4, MLLT10, MNX1, MOG, MOS, MRC1, MRPL16, MRPL53, MS4A13, MT1M, MYEOV, MZB1, NCAPG2, NDUFV1, NLRP3, NLRP5, NOG, NPPA, NPR3, NPY2R, NRGN, NUDT22,
ODF1, OR10AG1, OR10G3, OR14A2, OR2J2, OSGIN2, OSTN, OTOP2, P4HA2, PANK3, PARP1, PCBD1, PCBP1, PCDHA3, PDCD1, PDYN, PEBP1, PELI2, PGLS, PKP3, PLAAT4, PNLIPRP1, POU2F3, PPP3CB, PRDM7,
PRELP, PRG4, PRSS36, PTGDR, PTH1R, PTPRC, RACGAP1, RALGAPA1, RARB, RARS2, REELD1, RERGL, REXO2, RGS11, RIMBP2, RMI1, RNASEL, RPEL1, RPL15, RPL7, RSPO3, S100A1, SASH3, SCEL, SCRT2,
SERTM2, SGPP2, SIGLEC9, SLAMF7, SLC25A41, SLC28A3, SLC35F4, SLC6A17, SLC6A2, SMIM20, SNRNP48, SOX3, SPAG6, SPANXC, SPAST, SPATC1, SPDEF, SPINK14, ST6GALNAC1, ST8SIA4, STRAP, SUB1, SYCP2, SYT2, TAF13,
TBCEL, TBX20, TBX22, TCEANC, TEX101, TEX19, TEX46, TEX53, TFDP1, TGM3, TIMP1, TLE3, TMEM52, TNFRSF19, TOMM34, TRIM15, TRIM60, TRIM75, TSPAN19, TSTD1, TTLL13, TUBB1, UNC5A, UPF3A, VAV1,
VWA3B, WDHD1, WDR36, WDR87, YARS2, ZIC4, ZNF398, ZNF541, ZNF568, ZNF705A, ZNF775

Silenced gene: ZNF770
